Hexachloro-13-Butadiene-50 mg/kg in Corn Oil-Rat-Kidney-5d
Rattus norvegicus, Enrichr library DrugMatrix

Set type: genes differentially expressed in rat or human cells and tissues after a compound
Resource: https://ntp.niehs.nih.gov/drugmatrix/

Up-regulated or higher (333):
Abcc2, Abcc4, Acaa1b, Acaa2, Acads, Acat1, Acox1, Acp2, Acp5, Acsl3, Acta2, Adh1c, Agpat1, Agtrap, Ak3, Ak4, Akr1a1, Akr1b15, Akr7a3, Alad, Amacr, Ankrd13c, Ankrd46, Ap2m1, Apcs,
Apoe, Araf, Arf4, Arf5, Arih1, Atp1b1, Atp5mc2, Atp5pb, Atp5po, Atp6v1h, Bdh2, Bpnt1, Bri3, Bsg, Bzw1, C1qbp, Calm2, Canx, Ccdc17, Ccng1, Cd63, Cd74, Cdc50a, Cdkn2c, Ces1c,
Cfl1, Chchd4, Cisd3, Clta, Cltc, Cltrn, Cnn3, Copg1, Cpq, Crtap, Csrp1, Cstb, Ctsc, Ctsd, Ctss, Cubn, Cyb5b, Cycs, Cyp4a8, Cyp4b1, Dao, Dcn, Ddc, Ddit4l, Ddx6,
Decr1, Depp1, Derl1, Dhtkd1, Dlat, Dnaja2, Dnttip2, Dstn, Dusp7, Dynll2, Echs1, Eci3, Egf, Eif4a1, Elmo2, Eln, Emc3, Epcam, Ephx1, Ethe1, Exosc4, Ezr, F3, Fah, Fam120a,
Fam53a, Fbl, Fbp1, Fcgrt, Fcho2, Fh, Fibp, Fkbp1a, Folr1, G0s2, Galnt2, Gamt, Gatm, Gclm, Gda, Gdi2, Ghdc, Gldc, Glmp, Glod5, Gnpnat1, Gpx2, Gpx3, Gripap1, Grn,
Gsr, Gsta2, Gstm1, Gsta3, Gstp1, Hand1, Hbp1, Hibadh, Hmgb1, Hmox1, Hnrnpa1, Hnrnpk, Hprt1, Hrg, Idh3g, Ifngr1, Igsf11, Inhbe, Ip6k1, Itgb1, Itm2c, Ivns1abp, Jagn1, Jtb, Kansl1l, Kcna2,
Kiaa1191, Klhdc3, Klk1b3, Pnp, Ldhal1, Litaf, Lrp2, Lrpap1, Lrpprc, Lypla1, Lyplal1, Macroh2a1, Maf, Map4k3, Mgp, Mmp11, Mpst, Mrpl28, Mrps5, Mtarc2, Nat8f3, Ndel1, Ndrg1, Nedd4, Nedd8,
Neu1, Nherf1, Nlrp6, Nme2, Nme3, Npc2, Nqo1, Ostf1, P4hb, Pabir1, Pah, Palm2akap2, Pawr, Pck1, Pdcd6ip, Pdia3, Pdk2, Pecr, Perp, Pgam1, Pgap6, Pgk1, Pgrmc1, Plec, Plekhb2,
Plpbp, Pmpca, Pon2, Popdc2, Ppfia4, Ppp1cc, Ppp2r1b, Ppp3r1, Prdx1, Prdx2, Prelid1, Prodh2, Prr14, Psma1, Psma5, Psma6, Psmd12, Ptcd3, Ptgr1, Purb, Rab11a, Rab11b, Rab11fip5, Rab5if, Rack1,
Rad23b, Ranbp1, Rbp1, Rdh16, Reep6, Ren, Rfk, Rfwd3, RGD1561181, RGD1564906, Rheb, Rhoa, Rmi1, Rnf181, Rnf5, Rpl10, Rpl10a, Rpl29, Rps10, Rps17, Rps19, Rps3a, Rps7-ps20, Rps8, Rpsa,
RT1-Da, RT1-DMb, Rtl8a, Rwdd4, Sccpdh, Sdcbp, Sec11a, Selenow, Sephs1, Sephs2, Sesn1, Setd5, Sgta, Shmt2, Slc19a1, Slc22a1, Slc22a12, Slc22a18, Slc22a19, Slc22a5, Slc25a10, Slc25a3, Slc25a45, Slc27a2, Slc35b4,
Slc37a4, Slc3a2, Slc48a1, Slc4a4, Slc6a8, Slc7a7, Smim7, Smpd1, Snapin, Snrpel1, Snx5, Sod1, Sod2, Sox18, Spp1, Srm, Srsf11, Srxn1, Stmn1, Stradb, Sult1a1, Synj2, Tacc3, Tacr1, Tagln2,
Taldo1, Thada, Thap12, Timm23, Tmbim6, Tmed10, Tmed2, Tmed9, Tmem127, Tmem252, Tmt1a, Tpt1, Trappc13, Trappc6a, Tst, Tuba1b, Txn1, Txndc12, Uap1l1, Ube2b, Ugdh, UGT1A6, Ugt2b7, Umod, Upb1,
Uqcrc2, Urod, Vps51, Xylb, Zdhhc20, Zfc3h1, Zfp36

Down-regulated or lower (267):
Nudt4 Cox19 Cox7b Osgin1 Ndufa5 Pccb Coa5 Tmem147 Anapc11 Cxxc5 Psph Rin2 Adam15 Gclc Psmd13 Mrps25 Cmbl Clcn1 Amfr Fahd1 Snn Haao Adora3 Eef1b2 Dus1l
Ppp1r1a Sdhd Esd Igfbp5 Calm3 Ppp1ca Tns1 Rpl21 Ndufs2 Clcnka Copz1 Nnt Ctdsp1 Dpp4 Ciao2a Stat3 Stt3b Mrps16 Mal2 Txnip Carhsp1 Odc1 Dlc1 Apoo Inmt
Pbld1 Herpud1 Tmem14c Usp2 Tmem134 Bckdhb Fam91a1 Psmb7 Acss2 Slc6a18 Glul Ppp2cb LOC302085 Cela1 PTHR1 Ptpn18 Tubb4b Nid2 Ndufs7 Fam20c Acadm Cryz Chmp5 Mat2b Spon1
Acadvl Mapt Dalrd3 Cox14 Septin4 Srsf5 Cxcl12 Rpl39 Atp5f1d Slc25a36 Banf1 Mbd3 Anpep Tmem50b Slc7a12 C13h1orf116 Ndufb5 Acadl Eps8l2 Fst Aldh6a1 Nit1 Lhpp Pyroxd2 Ndufa3
Mrfap1 Bach1 Atrnl1 Galnt11 Nudt16l1 Yipf1 Sult1c2a Parp16 Slco1a1 C18h18orf32 Gucy1b2 Tle2 Cops6 Spp2 Snx2 Oplah Cdo1 Wbp2 Mpnd Zfp36l1 Cdh1 Bnip3l Rpl12 Map3k12 G6pc1
Rps11 Rps15 Fmc1 Skap2 Atp6v0e2 Grhpr Sec22b Mrpl52 Ndufb8 Sypl1 H1f0 Nap1l4 Khk Defb1 Park7 Hao2 Mgat3 Nptxr Hbs1l Puf60 Rab17 Clic2 Tfrc Dio1 Ndufb11
Slc45a3 Gng13 Mpc1 Mrps14 Cisd1 Ptprj Pip4k2c Prph Tpm4 Wfdc2 Cops9 L1cam Ppp1r1b Ephx2 Hnmt Sert1 LOC103690178 Emc2 Rraga Bmal1 Chd1l Fth1 Cndp1 Spred2 Lamtor4
Kifc1 Mccc1 Wdr11 Hadh Tbca Nrep Klhl8 Sostdc1 Aspg Ccni Kank1 Pnrc1 Taf13 Fbln5 Tcp1 Hk1 Tmem178a Scp2 Selenop Slc25a30 Elovl1 Ubl3 Kgd4 C20h6orf136 Atp5mc3
Pkig Slc3a1 Cth S100a1 Retsat Mesd Scoc Cryab Gpat4 Rpl6 Samm50 Cops4 Tff3 Rab29 Mrpl10 Rpl23 Atp5f1a Csde1 Zfand6 Lactb2 Manba Gc Psmd2 Cdc42bpb Agxt2
Psat1 Mrpl41 Ndufb10 Tpcn1 St3gal6 Rida Rap1gap Nlgn2 Iah1 Ciapin1 Ccdc47 Gstt3 Tbc1d14 Mrpl16 Pttg1ip Aadat Gnb1 Serping1 Atp5mc1 Slc22a2 Rarres2 Psmb3 Fbxo9 Cotl1 Shb
HIST1H4B Mif Sdhb Tmlhe Acy1 Tmem256 Cx3cl1 Bkgd Tm9sf2 Pth2r Chchd3 Lrig3 Abhd17c Dync1li2 LOC690109 Pole4 Sptbn1
